# Docetaxel (Trihydrate)_COLO 205

Organism: Homo sapiens
Source: Harmonizome dataset Tahoe Therapeutics Tahoe 100M Perturbation Atlas
Set type: drug perturbation
Association: gene-drug perturbation associations by differential expression of gene following drug perturbation
Measurement: gene expression by RNA-seq

Docetaxel (Trihydrate) perturbation in COLO 205 cell line (Tahoe Therapeutics)

Increased expression (100):
- CALR (calreticulin)
- SRRM2 (serine/arginine repetitive matrix 2)
- HSP90AA1 (heat shock protein 90 alpha family class A member 1)
- RPS6 (ribosomal protein S6)
- HSP90B1 (heat shock protein 90 beta family member 1)
- UBC (ubiquitin C)
- HSP90AB1 (heat shock protein 90 alpha family class B member 1)
- VEGFA (vascular endothelial growth factor A)
- PDIA3 (protein disulfide isomerase family A member 3)
- RBCK1 (RANBP2-type and C3HC4-type zinc finger containing 1)
- RPL21 (ribosomal protein L21)
- GOLGA4 (golgin A4)
- NFE2L1 (NFE2 like bZIP transcription factor 1)
- RPS27A (ribosomal protein S27a)
- DST (dystonin)
- ADM (adrenomedullin)
- NPM1 (nucleophosmin 1)
- PPP1R15A (protein phosphatase 1 regulatory subunit 15A)
- AKAP9 (A-kinase anchoring protein 9)
- KTN1 (kinectin 1)
- EEF2 (eukaryotic translation elongation factor 2)
- RPS12 (ribosomal protein S12)
- VIM (vimentin)
- IGFBP3 (insulin like growth factor binding protein 3)
- HMGCS1 (3-hydroxy-3-methylglutaryl-CoA synthase 1)
- ANP32B (acidic nuclear phosphoprotein 32 family member B)
- HSPA9 (heat shock protein family A (Hsp70) member 9)
- HM13 (histocompatibility minor 13)
- EIF1 (eukaryotic translation initiation factor 1)
- RPL3 (ribosomal protein L3)
- PRRC2C (proline rich coiled-coil 2C)
- FDPS (farnesyl diphosphate synthase)
- SEC16A (SEC16 homolog A, endoplasmic reticulum export factor)
- SPTY2D1 (SPT2 chromatin protein domain containing 1)
- PNN (pinin, desmosome associated protein)
- PDIA6 (protein disulfide isomerase family A member 6)
- RPS8 (ribosomal protein S8)
- BRD2 (bromodomain containing 2)
- KMT2E (lysine methyltransferase 2E (inactive))
- RPL5 (ribosomal protein L5)
- SRRM1 (serine and arginine repetitive matrix 1)
- P4HB (prolyl 4-hydroxylase subunit beta)
- GRB10 (growth factor receptor bound protein 10)
- USP53 (ubiquitin specific peptidase 53)
- SET (SET nuclear proto-oncogene)
- RABGEF1 (RAB guanine nucleotide exchange factor 1)
- NUCB2 (nucleobindin 2)
- DSTN (destrin, actin depolymerizing factor)
- TSPYL2 (TSPY like 2)
- PGM3 (phosphoglucomutase 3)
- DNAJC5 (DnaJ heat shock protein family (Hsp40) member C5)
- SFTPA2 (surfactant protein A2)
- RPL26 (ribosomal protein L26)
- IRS2 (insulin receptor substrate 2)
- RPL37A (ribosomal protein L37a)
- ATF4 (activating transcription factor 4)
- FOSB (FosB proto-oncogene, AP-1 transcription factor subunit)
- RPLP2 (ribosomal protein lateral stalk subunit P2)
- KCNMA1 (potassium calcium-activated channel subfamily M alpha 1)
- RPL23 (ribosomal protein L23)
- SRP54 (signal recognition particle 54)
- USP8 (ubiquitin specific peptidase 8)
- TMEM41B (transmembrane protein 41B)
- GPC6 (glypican 6)
- PPIG (peptidylprolyl isomerase G)
- HILPDA (hypoxia inducible lipid droplet associated)
- HNRNPA1 (heterogeneous nuclear ribonucleoprotein A1)
- FTH1 (ferritin heavy chain 1)
- SERF2 (small EDRK-rich factor 2)
- FBXO32 (F-box protein 32)
- EGFR (epidermal growth factor receptor)
- UACA (uveal autoantigen with coiled-coil domains and ankyrin repeats)
- HYOU1 (hypoxia up-regulated 1)
- RPS17 (ribosomal protein S17)
- GARS1 (glycyl-tRNA synthetase 1)
- HSPD1 (heat shock protein family D (Hsp60) member 1)
- EIF3A (eukaryotic translation initiation factor 3 subunit A)
- TUBB4B (tubulin beta 4B class IVb)
- GDI2 (GDP dissociation inhibitor 2)
- ERO1B (endoplasmic reticulum oxidoreductase 1 beta)
- DIDO1 (death inducer-obliterator 1)
- GBE1 (1,4-alpha-glucan branching enzyme 1)
- NUP58 (nucleoporin 58)
- SEC63 (SEC63 protein translocation regulator)
- PTMA (prothymosin alpha)
- EIF5 (eukaryotic translation initiation factor 5)
- MKI67 (marker of proliferation Ki-67)
- RAB6A (RAB6A, member RAS oncogene family)
- DNAJB9 (DnaJ heat shock protein family (Hsp40) member B9)
- RPL19 (ribosomal protein L19)
- MESD (mesoderm development LRP chaperone)
- DCBLD2 (discoidin, CUB and LCCL domain containing 2)
- PTPRM (protein tyrosine phosphatase receptor type M)
- RPL9 (ribosomal protein L9)
- FN1 (fibronectin 1)
- ATP5F1E (ATP synthase F1 subunit epsilon)
- TMSB4X (thymosin beta 4 X-linked)
- PABPC1 (poly(A) binding protein cytoplasmic 1)
- RPS3A (ribosomal protein S3A)
- RPS14 (ribosomal protein S14)

Decreased expression (100):
- EPSTI1 (epithelial stromal interaction 1)
- BTBD9 (BTB domain containing 9)
- ZMYND8 (zinc finger MYND-type containing 8)
- STAT1 (signal transducer and activator of transcription 1)
- B2M (beta-2-microglobulin)
- CHST11 (carbohydrate sulfotransferase 11)
- PARP14 (poly(ADP-ribose) polymerase family member 14)
- RUNX1 (RUNX family transcription factor 1)
- SNTB1 (syntrophin beta 1)
- MACC1 (MET transcriptional regulator MACC1)
- EXT1 (exostosin glycosyltransferase 1)
- VCL (vinculin)
- GMDS (GDP-mannose 4,6-dehydratase)
- SLC12A2 (solute carrier family 12 member 2)
- ARHGAP26 (Rho GTPase activating protein 26)
- RNF213 (ring finger protein 213)
- EGLN3 (egl-9 family hypoxia inducible factor 3)
- LCN2 (lipocalin 2)
- HLA-B (major histocompatibility complex, class I, B)
- LRCH1 (leucine rich repeats and calponin homology domain containing 1)
- SYNE2 (spectrin repeat containing nuclear envelope protein 2)
- PAN3 (poly(A) specific ribonuclease subunit PAN3)
- PARP4 (poly(ADP-ribose) polymerase family member 4)
- NCKAP5 (NCK associated protein 5)
- RHOBTB3 (Rho related BTB domain containing 3)
- MYO1E (myosin IE)
- STK24 (serine/threonine kinase 24)
- ERBIN (erbb2 interacting protein)
- EPHB2 (EPH receptor B2)
- PRKCA (protein kinase C alpha)
- MEIS2 (Meis homeobox 2)
- STS (steroid sulfatase)
- PHF3 (PHD finger protein 3)
- ITGA6 (integrin subunit alpha 6)
- PLSCR1 (phospholipid scramblase 1)
- RNF43 (ring finger protein 43)
- SAMD12 (sterile alpha motif domain containing 12)
- SERINC5 (serine incorporator 5)
- ATP11A (ATPase phospholipid transporting 11A)
- SPTBN1 (spectrin beta, non-erythrocytic 1)
- DNAJC15 (DnaJ heat shock protein family (Hsp40) member C15)
- ACTN4 (actinin alpha 4)
- SORBS1 (sorbin and SH3 domain containing 1)
- RAD51B (RAD51 paralog B)
- SPATA13 (spermatogenesis associated 13)
- ANKRD10 (ankyrin repeat domain 10)
- ANXA2 (annexin A2)
- IFI6 (interferon alpha inducible protein 6)
- PATJ (PATJ crumbs cell polarity complex component)
- TMEM62 (transmembrane protein 62)
- B4GALT5 (beta-1,4-galactosyltransferase 5)
- YWHAZ (tyrosine 3-monooxygenase/tryptophan 5-monooxygenase activation protein zeta)
- FOXP1 (forkhead box P1)
- ETV6 (ETS variant transcription factor 6)
- MX2 (MX dynamin like GTPase 2)
- CTNND1 (catenin delta 1)
- XAF1 (XIAP associated factor 1)
- DDX17 (DEAD-box helicase 17)
- PERP (p53 apoptosis effector related to PMP22)
- IGF1R (insulin like growth factor 1 receptor)
- MX1 (MX dynamin like GTPase 1)
- TRIO (trio Rho guanine nucleotide exchange factor)
- ZBTB20 (zinc finger and BTB domain containing 20)
- KLF5 (KLF transcription factor 5)
- RABGAP1L (RAB GTPase activating protein 1 like)
- TSC22D1 (TSC22 domain family member 1)
- RIGI (RNA sensor RIG-I)
- SPATS2L (spermatogenesis associated serine rich 2 like)
- ST14 (ST14 transmembrane serine protease matriptase)
- C6orf132 (chromosome 6 open reading frame 132)
- IFNGR1 (interferon gamma receptor 1)
- LRBA (LPS responsive beige-like anchor protein)
- ABHD2 (abhydrolase domain containing 2, acylglycerol lipase)
- MSI2 (musashi RNA binding protein 2)
- GCLC (glutamate-cysteine ligase catalytic subunit)
- NFKBIZ (NFKB inhibitor zeta)
- PGK1 (phosphoglycerate kinase 1)
- PRELID2 (PRELI domain containing 2)
- ATXN1 (ataxin 1)
- MECOM (MDS1 and EVI1 complex locus)
- NF1 (neurofibromin 1)
- MAP3K5 (mitogen-activated protein kinase kinase kinase 5)
- PTBP3 (polypyrimidine tract binding protein 3)
- CPEB4 (cytoplasmic polyadenylation element binding protein 4)
- RALGAPA2 (Ral GTPase activating protein catalytic subunit alpha 2)
- NFAT5 (nuclear factor of activated T cells 5)
- NAALADL2 (N-acetylated alpha-linked acidic dipeptidase like 2)
- TNFRSF21 (TNF receptor superfamily member 21)
- MAP7 (microtubule associated protein 7)
- LPP (LIM domain containing preferred translocation partner in lipoma)
- NCOA7 (nuclear receptor coactivator 7)
- MED13 (mediator complex subunit 13)
- NKD1 (NKD inhibitor of Wnt signaling pathway 1)
- ARFGEF2 (ARF guanine nucleotide exchange factor 2)
- SMAD3 (SMAD family member 3)
- GAPDH (glyceraldehyde-3-phosphate dehydrogenase)
- MGAT5 (alpha-1,6-mannosylglycoprotein 6-beta-N-acetylglucosaminyltransferase)
- DDX60 (DExD/H-box helicase 60)
- EZR (ezrin)
- HCN1 (hyperpolarization activated cyclic nucleotide gated potassium channel 1)
